Set: GSE81796 0 V 1 ENZALUTAMIDE HUMAN
Species: Homo sapiens
Database: Enrichr library RummaGEO DrugPerturbations 2025
Study: GSE81796
Set type: genes differentially expressed after treatment with a drug or compound
Resource: https://rummageo.com/

Up-regulated or higher (626):
H2BC21, PARP3, PTPRM, CHST15, BLNK, CTDSP2, TMC7, RABL2A, YPEL4, VIPAS39, TLCD5, SLC48A1, JDP2, CYP2R1, ENTPD3, TBC1D10C, VPS41, HSPA9, CCDC191, CDH26, WDR49, IL17REL, TET2, ZNF780B, CIZ1,
PIK3R3, TAS2R4, BAZ2B, OR1A1, LGR6, BCAT1, LRATD1, GHITM, BEX2, BBIP1, USP54, PCMTD2, H2BC4, TOGARAM1, OFD1, C1QTNF6, SHPRH, MLYCD, NPIPA9, H2BC13, C2orf42, BEST1, STX16, MYL10, IL25,
TMEM92, EGFL7, BEX4, RORA, SARS1, NR1D2, NRF1, NUPR1, MAGED2, HEG1, CBFA2T2, FIBIN, SLC35E1, ANKRA2, HEMK1, OR9Q2, ACAP1, AGO4, TRIM6-TRIM34, ELF3, ZNF629, ZNF674, KHNYN, ANK2, SAGE1,
ZNF568, TAF1, CAPN3, DBNDD2, QRFPR, RAB39B, PEDS1, TCEAL7, LAMP3, NEO1, CRTC3, COPB1, H2BC26, LTF, EPS15, PDE2A, CLCN3, ACVR1B, ERMAP, MAPK6, ASS1, RHBDD1, LARP6, FYN, SVIL,
PRSS3, NBPF11, FAM167A, RAB6A, ITIH4, SPEF2, B3GNT3, CEP164, PIK3CA, TUBE1, CREBRF, MAN2A1, CALCOCO2, DNAH5, FUT1, EIF4G3, ZSCAN26, DAPK1, MAN1A1, RPS6KA2, VHL, TSPOAP1, FAM228B, MFSD6, SEPHS2,
GPCPD1, SLC1A4, ESRP1, ZFAND5, RBP5, PABPC1L, PMAIP1, TOM1L1, FRMD3, TMEM106B, ABCG1, FBLN5, PLEKHG4, VMAC, LANCL1, TRAF3IP2, GSTO2, IGSF3, PNKD, ATF4, SLC7A13, MICU3, ASAP3, GTPBP2, TTC39A,
MARCHF8, SLC3A2, YARS1, LRRC10, PDCD4, ANKDD1A, MTHFR, TACC2, ABAT, ZNF197, TSC1, RCN1, FGG, HBP1, SGPL1, KLC4, RETSAT, STC2, SKIL, NLRP4, HOXB9, NADK2, ULBP1, CPPED1, PRSS16,
MARK1, SLC10A5, GOLGA6L9, VSIG2, PIRT, ERRFI1, RCBTB1, PGAP1, ALDH1L2, PPM1M, SNRK, ESYT1, BCL11B, RAB5B, CDHR4, SH3BP5, SLC4A3, MRNIP, ATP1B4, CFAP92, CHMP1B, ATF3, DENND6B, ASNS, SH3YL1,
TNFSF18, PLAC1, MAP1LC3B, TEX9, GRAMD1B, FYRD1, SHMT2, MAL2, WSB1, DOK7, RAB24, CFAP70, ERLIN2, IARS1, TRIM16, ZFAND1, NBPF3, ACP5, DYRK1B, LIMD2, PTPRK, DNAJB2, ARMC12, DNAH10, ERN1,
ALS2CL, SEMA6C, PRKG2, NIBAN1, CUEDC1, ZNF605, DNASE2, CALCOCO1, VWA7, SHISA4, NMNAT2, PTMS, DYNC2I1, AVIL, PARP8, KLHL24, STXBP1, ZNF517, WARS1, KDM6B, TCEAL5, ZSWIM8, ZBTB1, LDHAL6B, ATXN1,
MANBA, SEL1L3, PYGB, CSF3R, NEBL, NFAT5, TMEM154, SMIM10L2B, GSTM2, STYXL2, KIAA1217, BPIFB1, TMEM53, ATP6V1E2, ZNF641, SEMA3B, SDC4, AJUBA, APOL6, WDR45, MYL5, ARSD, TTLL1, TTC21A, FNBP1L,
PASD1, TARS1, ATG14, SLC1A5, SQSTM1, PRSS58, JAK1, ZNF841, WDR17, ARHGEF2, SLC38A7, GGT7, ZNF528, ALDH3A2, NFE2L1, NBPF12, CCDC30, SIAH1, H3-7, TRIM29, SYNE3, ARHGEF7, ERAP1, HMOX1, RAPH1,
TSC22D3, ZC3H12C, BRD10, ZNF711, ZNF862, MBNL2, CSRNP2, ATF6B, CALCA, CFAP107, C22orf23, CT45A10, DOP1A, ZMYM3, SLC38A2, DDX17, LYPD4, ISCU, CYFIP2, NECAB2, OGT, COG3, RNF19A, TEP1, TGM1,
STOM, CASK, BHLHE41, ITGA5, PRPF40B, PCDHB16, LCA5L, C4B, FBXO42, TMC4, CLSTN3, CARS1, THBS3, ANKMY2, RNF41, DDIT3, TRPV6, SYCE3, ERBB3, PACSIN2, TRIM66, GTF2IRD2B, H2BC18, H4C15, NANOS1,
ACSL1, PCK2, GPR135, SLC35D2, PTPDC1, RBKS, EFCC1, TMEM267, TNFRSF21, RLBP1, POTEB3, SLC38A1, ATXN2L, INPP5K, TRAK2, PHGDH, CTC1, USP30, COL13A1, LXN, CCL20, TNFRSF1A, PABPC1, PSAT1, MAP3K12,
CEACAM19, DAB2, ZKSCAN1, DMGDH, EMILIN2, PTPN4, CCNDBP1, TRIM4, CDPF1, STK32A, ZNF277, CEMIP2, SMAD9, GSDME, MTUS2, POLI, PELI2, ZFAND3, ZC3H6, S100P, H3C7, GOLGA8N, FNDC3A, PTPRB, MTHFD2,
DIP2A, FGFR2, LAPTM5, RELN, TPD52L1, ATG2B, CES5A, TP53INP1, ADRA1A, KIF5C, HSD3B2, VPS8, FAM43A, DDR2, SERINC1, CDK13, PTPN13, SLC31A1, GSDMB, ZNF14, RPS6KL1, HAX1, IFT46, RNF187, ZNF333,
DNMT3A, PPM1E, SLC25A36, ZSCAN30, SH2D3C, SLC35F6, GABARAPL1, CMKLR2, UBXN4, ATF6, TSPYL2, STEAP2, FRAS1, FLCN, ALDH2, AASS, DNAJC12, AIG1, APMAP, GARS1, PRNP, AHSG, ZCWPW2, NCOA7, PYROXD1,
STEAP1, BUB1B-PAK6, SMIM14, FOXO3, WDR11, RMND5A, ACAD11, CHAC1, SLC7A11, COL4A5, DNAAF9, OSBPL6, TTC39B, IRF6, ZNF84, AGXT, LMO2, LLGL1, LRRC3C, USP40, IGFBP3, GOLT1A, ADM2, YPEL5, RFX7,
ERV3-1, SLC7A1, CCDC92, CCPG1, AZIN2, SPATA31H1, N4BP2L2, EPRS1, TES, TUBB2B, SERPINB8, RAB3GAP2, PCMTD1, KDM4A, TUT4, SLC6A20, MAN2B1, PIP5KL1, RGS16, ZP4, FER1L6, TMEM150A, ZNF449, CUL7, FAAH2,
MARF1, DNAH1, YIPF4, SAMD12, PEX13, CAPN5, CASP4, S100A14, SPRED3, NMBR, IFT43, PCDHB2, VTCN1, LGALS8, TRAF6, TSPAN10, FURIN, ISG20, GPT2, IDH1, MAP1B, NARS1, TMPRSS13, SPATA18, BCLAF3,
ANKRD30B, TRIM56, ABR, MT1F, MIA3, MTMR9, LRRC8D, PHC1, MEF2A, ZNF558, APOL1, CEBPG, PHYKPL, TLCD2, EGR1, GAB2, PLA2G6, COL16A1, KDM5B, PRDX5, MMAB, MOCOS, XPOT, AARS1, PTCH1,
LZTS1, TMSB4X, GRIPAP1, CHMP4C, SPG11, CBLIF, WDFY4, LCN2, ZKSCAN8, EFR3A, ZNF496, FTH1, THNSL2, CCN5, TCEA1, CD55, PPIL6, GADD45A, SLC60A1, EPG5, ODAD4, SH3PXD2A, ATRN, CEMIP, ZNF610,
ZDHHC11B, TNFRSF10B, ZFYVE9, SPRING1, LYRM9, PDE10A, ATP9A, KAT6B, COBLL1, SESN2, ARHGAP23, F7, TRIB3, ARRDC3, CALCR, MARS1, SH3KBP1, WDR19, EFNA1, SLC9A1, OPTN, APH1B, ARMCX3, CLIC4, CCDC40,
CACNA1D, MAGI2, FRMPD1, SLFN5, UBE2Q2, PLEKHA6, ALPK1, TMEM260, STAC3, TBCK, NBR1, HSPA1L, ZNF217, SLC6A9, CFAP73, PARP4, IFRD1, RNF144B, SMAD1, RNF150, DDX60, KNDC1, NWD2, TVP23C-CDRT4, CLK3,
ATP2C2

Down-regulated or lower (1368):
ABCE1, ABCF1, ACOD1, ACOT7, ACTL6A, ACTL8, ACTN1, ACTN4, ACTR1A, ACTR3B, ADIPOR1, ADSS2, AEN, AFG2A, AHSA1, AIF1L, AK1, AK2, AK5, AKR1B10, ALDH18A1, ALDH1B1, ALG1, ALG3, ALG8,
ALKBH2, ALYREF, ANAPC1, ANAPC15, ANKRD40, ANLN, AP1B1, APEH, APEX2, API5, APOO, ARF6, ARHGAP1, ARHGAP11A, ARHGAP19, ARHGDIA, ARHGEF26, ARHGEF39, ARPP19, ARRB1, ASF1B, ASRGL1, ATAD2, ATAD3B, ATIC,
ATP1A4, ATP1B3, ATP5F1A, ATP5F1B, ATP5MC1, ATP5MC3, ATP5PB, ATP6V0B, AUP1, AURKA, AURKB, B3GLCT, B4GALT2, B4GALT5, BAG1, BAG3, BANF1, BARD1, BAZ1B, BCCIP, BCL2L12, BCS1L, BDH1, BIRC5, BLM,
BLMH, BLTP2, BMS1, BOLA2B, BPGM, BPNT1, BRCA1, BRD1, BRI3BP, BRIX1, BRMS1L, BUB1, BUB1B, BUB3, BYSL, BZW2, C11orf24, C12orf43, C12orf75, C1orf21, C1QBP, C21orf58, C2CD2L, C3orf80, C8orf33,
C9orf40, CAB39L, CACYBP, CALM1, CAND1, CAPRIN1, CARHSP1, CASP7, CBFB, CBR1, CBX1, CCDC117, CCDC12, CCDC137, CCDC138, CCDC34, CCDC51, CCDC6, CCDC86, CCHCR1, CCM2, CCNA2, CCNB1, CCNB2, CCND3,
CCNE2, CCNF, CCNI, CCSAP, CCT2, CCT3, CCT4, CCT5, CCT6A, CCT7, CCT8, CD320, CD81, CDC123, CDC20, CDC23, CDC25A, CDC37, CDC42SE1, CDC45, CDC5L, CDC6, CDC7, CDCA2, CDCA3,
CDCA4, CDCA5, CDCA7, CDCA7L, CDCA8, CDCP1, CDK1, CDK14, CDK2, CDK2AP1, CDKAL1, CDKN3, CENPA, CENPH, CENPI, CENPL, CENPM, CENPO, CENPP, CENPU, CENPW, CENPX, CEP55, CEP72, CERS1,
CERS2, CERT1, CFAP119, CGREF1, CHAC2, CHAF1A, CHAF1B, CHCHD1, CHCHD3, CHCHD4, CHD4, CHDH, CHEK1, CHEK2, CHID1, CHPT1, CIAO1, CIAO2A, CIP2A, CISD3, CKAP2L, CKAP5, CKLF, CKS1B, CKS2,
CLN6, CLSPN, CMC2, CNBP, CNOT11, CNOT7, CNOT9, COA4, COA7, COASY, COLEC12, COLGALT1, COPS3, COPS7A, COPS9, COQ3, CORO1C, COTL1, COX5A, COX6B1, CPSF2, CPSF6, CPSF7, CRKL, CS,
CSE1L, CSPG5, CSRP1, CSTF2, CSTF3, CTNNAL1, CTNNBL1, CTPS1, CTPS2, CTSC, CUL2, CUL4A, CYB561A3, CYB5A, CYB5B, CYCS, CYP3A7-CYP3A51P, DAPL1, DBF4, DBF4B, DBI, DBR1, DCAF6, DCK, DCLRE1B,
DCPS, DCTPP1, DDAH1, DDIAS, DDIT4L, DDX10, DDX23, DDX39A, DDX3X, DDX46, DEGS1, DEK, DENR, DEPDC1B, DERL3, DFFA, DFFB, DGCR8, DHCR24, DHDDS, DHFR, DHX15, DHX30, DHX36, DHX38,
DHX9, DIAPH1, DIAPH3, DIS3L, DKC1, DLAT, DLL3, DLST, DMAC1, DNA2, DNAJA1, DNAJB1, DNAJB6, DNAJC11, DNAJC5, DNAJC9, DNASE2B, DNM2, DNMT1, DOLK, DPH2, DPM2, DPYSL3, DRG2, DROSHA,
DSCC1, DSN1, DTL, DTYMK, DUSP2, E2F1, E2F2, E2F7, E2F8, EARS2, EBNA1BP2, ECHS1, ECI2, EDC4, EDN2, EEF2KMT, EFNA5, EFNB2, EFTUD2, EI24, EID1, EIF1AX, EIF2B1, EIF2S1, EIF3B,
EIF3I, EIF3J, EIF4A1, EIF4A3, EIF4E, EIF4E2, EIF4EBP2, EIF4G1, EIF5AL1, ELAVL1, ELOA, ELOF1, ELOVL2, ELOVL6, ELP6, EMC8, EME1, EMP2, ENDOD1, ENOPH1, ENTR1, EPCAM, EPN3, ERCC6L, ERVMER34-1,
ESCO2, ESD, ESPL1, ETF1, EWSR1, EXO1, EXOSC9, FAABTP, FAAP24, FAF1, FAH, FAHD1, FAIM, FAM168B, FAM81A, FANCA, FANCC, FANCD2, FANCG, FANCI, FARP2, FARSA, FARSB, FASTKD4, FASTKD5,
FBL, FBXO45, FBXO5, FDPS, FDX1, FEN1, FHOD1, FIGNL1, FIRRM, FKBP4, FKBP5, FLT4, FN3KRP, FOXM1, FOXRED1, FOXRED2, FUBP1, FUCA2, FUOM, FZD5, GADD45GIP1, GALP, GAMT, GART, GATC,
GATD1, GCN1, GCSH, GDI2, GEMIN4, GEMIN5, GFM2, GGA2, GGA3, GGCT, GGH, GINS1, GINS2, GINS3, GINS4, GLB1L2, GLE1, GLO1, GLRX3, GLRX5, GLYR1, GMDS, GMNN, GMPS, GNAI1,
GNAI3, GNAL, GNG5, GNPNAT1, GOT2, GPANK1, GPAT4, GPATCH11, GPATCH4, GPD2, GPHN, GPN3, GPR158, GPS1, GRAMD2A, GRPEL1, GRWD1, GSPT1, GSR, GSTCD, GSTM3, GSTO1, GTF2H2, GTF2H2C, GTF3A,
GTF3C1, GTF3C2, GTF3C6, GTPBP4, GTSE1, GUCD1, GUCY1B1, GYG1, H2AZ1, H2AZ2, H2BC11, HACD2, HAS2, HASPIN, HAT1, HAUS1, HAUS5, HAUS7, HAUS8, HCCS, HDGF, HELLS, HEMK2, HENMT1, HGH1,
HILPDA, HIRIP3, HJURP, HMBS, HMGA1, HMGB1, HMGB2, HMGN2, HNRNPA2B1, HNRNPA3, HNRNPAB, HNRNPD, HNRNPF, HNRNPK, HNRNPM, HNRNPR, HNRNPU, HOXB13, HPRT1, HRAS, HROB, HSD17B10, HSDL2, HSP90AA1, HSP90AB1,
HSPA14, HSPA4, HSPA8, HSPB1, HSPE1, HSPH1, HTRA2, ICMT, IDH2, IDI1, IFRD2, IFT25, IGFBP6, IGFLR1, IL17D, IL9R, ILF2, ILF3, ILRUN, IMP4, IMPDH1, INAFM2, INCENP, INTS8, IPO11,
IPO4, IPO5, IPO9, IQCC, ISG20L2, ISOC1, ITGB1BP1, IWS1, JMJD6, JMJD8, JPH1, JPT1, JPT2, KANK2, KANSL1, KAT2A, KATNA1, KATNAL1, KBTBD6, KCNQ5, KDM1A, KIAA0930, KIF11, KIF15, KIF18B,
KIF20A, KIF22, KIF23, KIF24, KIF2C, KIF4A, KIF7, KIFC1, KLHDC3, KLHL23, KNOP1, KNSTRN, KNTC1, KPNA2, KPNB1, L2HGDH, L3MBTL2, LAD1, LAGE3, LARS2, LAS1L, LBR, LCMT2, LDHB, LDLR,
LETM1, LGI2, LMNB1, LNP1, LPAR2, LPCAT1, LRIG1, LRP8, LRR1, LRRC20, LRRC47, LRRC59, LRRC8C, LSM12, LSM2, LSM4, LY6E, LYAR, LYPLA1, LYSMD2, LZTS1, M6PR, MACROH2A1, MAD1L1, MAD2L1,
MAD2L2, MAGEA1, MAGOHB, MAK16, MALL, MANEAL, MAP2K3, MAP3K3, MAPK9, MAPKAP1, MAPKAPK3, MAPRE1, MARS2, MASTL, MCCC2, MCM10, MCM3, MCM4, MCM5, MCM6, MCM7, MCM8, MCMBP, MDC1, MDH1,
MED22, MED31, MELK, MEST, METTL21A, METTL2B, METTL5, METTL8, MFN2, MGME1, MGST2, MIS18A, MKI67, MLH1, MLXIPL, MMACHC, MMS22L, MPC2, MPDU1, MPP2, MPV17, MRE11, MREG, MRM2, MRPL11,
MRPL14, MRPL15, MRPL16, MRPL17, MRPL18, MRPL19, MRPL20, MRPL21, MRPL23, MRPL3, MRPL35, MRPL36, MRPL37, MRPL39, MRPL42, MRPL46, MRPL49, MRPL50, MRPL58, MRPS15, MRPS16, MRPS2, MRPS27, MRPS35, MRPS7,
MRRF, MRS2, MRTO4, MSH6, MSLN, MSMB, MSRB1, MTA2, MTAP, MTCH1, MTCH2, MTFR2, MTG2, MTHFD1, MUL1, MYB, MYBBP1A, MYBL2, MYCBP, MYO19, MYO1B, MYO6, MZT1, NAA15, NAA16,
NAA50, NABP2, NADK, NAGA, NANS, NAP1L1, NAP1L4, NASP, NAT10, NAT8, NAXE, NCAPD2, NCAPD3, NCAPG, NCAPG2, NCAPH, NCAPH2, NCBP1, NCS1, NDC1, NDC80, NDE1, NDFIP2, NDRG3, NDUFAB1,
NDUFB10, NDUFB11, NDUFB3, NDUFS3, NECTIN1, NEIL2, NEIL3, NEK2, NELFCD, NEMP1, NES, NETO1, NETO2, NF2, NFS1, NHERF1, NIF3L1, NKX3-1, NLE1, NME1, NOC2L, NOL10, NOL11, NOL12, NOL6,
NOL7, NOLC1, NOP14, NOP16, NOP56, NPM1, NPM3, NPR2, NPRL3, NR2C2AP, NRM, NSD2, NSMCE4A, NSUN2, NT5C3A, NT5DC2, NTMT1, NUAK2, NUCKS1, NUDC, NUDT1, NUDT15, NUDT21, NUDT5, NUP153,
NUP155, NUP160, NUP188, NUP205, NUP210, NUP35, NUP50, NUP58, NUP62, NUP62CL, NUP85, NUP88, NUP93, NUSAP1, NUTF2, NXT1, OAS3, ODAM, OGDH, OIP5, OR2F1, ORC6, OSR2, OXA1L, PA2G4,
PABIR2, PABPC4, PAFAH1B3, PAG1, PAICS, PAK1IP1, PANK2, PAQR4, PARG, PARP1, PARP2, PARVB, PAXIP1, PBK, PCLAF, PCMT1, PCNA, PCYT2, PDAP1, PDCD11, PDE12, PDE4A, PDHA1, PDHX, PDSS1,
PDXDC1, PDXP, PEA15, PELP1, PER3, PES1, PET117, PFDN2, PFN1, PGAM4, PGAM5, PGP, PGRMC1, PHAX, PHB1, PHB2, PHF5A, PHLDA1, PI4K2B, PIF1, PIGK, PIGS, PIGU, PIGW, PIK3AP1,
PIK3R4, PIM2, PIMREG, PINX1, PIP5K1A, PKMYT1, PLA2G4F, PLCB3, PLCH1, PLCXD1, PLIN4, PLK1, PLK4, PMPCA, PNO1, PNPT1, POC1A, POLA1, POLA2, POLD2, POLD3, POLDIP2, POLE2, POLE3, POLE4,
POLGARF, POLK, POLR1A, POLR1B, POLR1E, POLR1G, POLR2B, POLR2D, POLR3H, POLR3K, POP5, POTEF, PPA1, PPAN-P2RY11, PPIA, PPIF, PPM1G, PPP1CA, PPP1CC, PPP1R8, PPP2R2D, PPP2R5C, PPP2R5D, PPP5C, PPRC1,
PPT1, PPY, PRADC1, PRC1, PRCC, PRDX3, PRELID1, PRIM1, PRIM2, PRIMA1, PRKAR1B, PRMT1, PRMT5, PRORP, PRPF38A, PRPF4, PRPS1L1, PRPS2, PRR11, PRR15L, PRR19, PRRG4, PSG5, PSMA2, PSMB5,
PSMB6, PSMC3, PSMC3IP, PSMC4, PSMD1, PSMD11, PSMD14, PSMD2, PSMD3, PSMD4, PSMD9, PSME3, PSMG1, PSMG3, PSRC1, PTBP1, PTCD3, PTDSS1, PTGER2, PTGES3, PTMA, PTPMT1, PTPN1, PTPRQ, PTTG1,
PUF60, PUS1, PWP1, QRICH1, QSOX2, R3HDM1, RAB1B, RAB35, RAB5C, RAB8A, RACGAP1, RAD18, RAD21, RAD51, RAD51AP1, RAD51C, RAD51D, RAD54B, RAD54L, RAI1, RAI14, RANBP1, RANGAP1, RASL11A, RASSF1,
RB1, RBBP4, RBBP7, RBIS, RBL1, RBM10, RBM12, RBM14-RBM4, RBM15B, RBMX, RBX1, RCC1, RCC1L, RDH13, RDM1, REEP3, RET, REXO4, REXO5, RFC2, RFC3, RFC4, RFC5, RFLNB, RFWD3,
RHOA, RITA1, RMDN3, RMI2, RNASE1, RNASEH2A, RNASEH2C, RNF167, RNF168, RNF40, RNGTT, RPA3, RPF2, RPL22L1, RPL7L1, RPS6KB2, RRAD, RRM1, RRM2, RRP1B, RRP36, RRP7A, RRP8, RRP9, RRS1,
RSBN1L, RSRC1, RUMY1, RUMY2, RUMY4, RUSC1, RUVBL1, SACK1D, SAFB, SAMHD1, SCARA3, SCARB1, SCFD2, SCLY, SCML2, SCO1, SDHA, SDHAF3, SDHB, SDHD, SEC11A, SEH1L, SELENOI, SENP3, SEPTIN2,
SERBP1, SET, SF3A1, SF3B2, SF3B3, SF3B4, SFPQ, SFXN1, SFXN4, SGO1, SH3D19, SHCBP1, SHISA3, SHLD2, SHMT1, SHQ1, SIGMAR1, SKA2, SKA3, SLBP, SLC16A10, SLC19A1, SLC25A1, SLC25A11, SLC25A13,
SLC25A15, SLC25A19, SLC25A2, SLC25A20, SLC25A21, SLC25A3, SLC25A32, SLC25A44, SLC25A5, SLC27A2, SLC29A1, SLC35A4, SLC35B2, SLC35B4, SLC35D4, SLC35F2, SLC37A4, SLC39A7, SLC39A8, SLC46A1, SLC5A6, SLC61A1, SLC71A2, SLF1, SLIRP,
SMAD6, SMARCA4, SMARCC1, SMC1A, SMG5, SMIM12, SMIM30, SMNDC1, SMPD4, SMYD4, SNN, SNRNP40, SNRPA, SNRPA1, SNRPB, SNRPC, SNRPD2, SNRPD3, SNRPF, SNRPG, SNU13, SNX17, SNX3, SOAT2, SORD,
SPAG5, SPATA33, SPC24, SPC25, SPDL1, SPIDR, SPIN4, SPOUT1, SPPL2A, SRMS, SRP68, SRP9, SRPK1, SRSF1, SRSF10, SRSF2, SRSF3, SRSF9, SSNA1, SSRP1, ST3GAL4, STARD7, STEAP3, STIL, STIP1,
STK39, STMN1, STOML2, STRADB, STRIP2, SUCLG1, SUPT16H, SUV39H1, SUV39H2, SYNCRIP, SYNGR2, SZRD1, TAC4, TACC3, TAF5L, TAGLN2, TANK, TARDBP, TATDN2, TBCA, TBCD, TBPL1, TCERG1, TCF19, TCOF1,
TCP1, TDG, TDP1, TEDC2, TERT, TEX261, TEX30, TFAM, TFAP2C, TFRC, THUMPD3, TICRR, TIMCC, TIMELESS, TIMM10, TIMM17A, TIMM21, TIMM23, TIMM8A, TIPIN, TK1, TMBIM1, TMEM106C, TMEM109, TMEM164,
TMEM177, TMEM183A, TMEM185B, TMEM186, TMEM201, TMEM203, TMEM223, TMEM237, TMEM248, TMEM38A, TMEM64, TMEM69, TMEM70, TMEM97, TMPO, TMSB15B, TMX1, TMX2, TNFRSF10A, TNFRSF12A, TNPO2, TNPO3, TOE1, TOMM40, TOMM40L,
TOMM5, TOMM6, TOMM70, TOP3A, TOPBP1, TOR3A, TPGS2, TPI1, TPM3, TPX2, TRA2B, TRAIP, TRAP1, TRIAP1, TRIM14, TRIM28, TRIM36, TRIM60, TRIP13, TRIR, TRMT10C, TRMU, TRNP1, TROAP, TRPM2,
TSLIG3A, TSPAN14, TSR1, TTF2, TTI1, TTLL12, TTLL4, TUB, TUBA1B, TUBA3D, TUBA3E, TUBA4A, TUBB, TUBB4B, TUBG1, TUBGCP3, TUBGCP4, TUFM, TWNK, TXLNA, TXLNG, TXNDC17, TXNDC5, TXNRD2, TYMS,
TYRO3, U2AF2, UBA1, UBA2, UBAC1, UBE2C, UBE2D2, UBE2E3, UBE2G1, UBE2G2, UBE2K, UBE2N, UBE2S, UBE2T, UBE3C, UBL4A, UBQLN4, UBR7, UCK1, UCK2, UGT2B15, UGT8, UHRF1, UMPS, UNG,
UQCR10, UQCRC1, UQCRC2, UQCRFS1, UQCRH, URB2, USB1, USP14, USP32, USP37, USP39, UTP18, UTP23, UXT, VAPA, VASH2, VDAC1, VDAC2, VDAC3, VIPR1, VKORC1L1, VMA12, VOPP1, VPS72, WBP11,
WDHD1, WDR1, WDR3, WDR33, WDR43, WDR5, WDR62, WDR74, WDR76, WDR77, WDR82, WEE1, WNT7B, WRAP53, WTAP, XPNPEP1, XPO4, XPO6, XRCC2, XRCC3, XRCC5, XRCC6, XTBD1, XXYLT1, YBX3,
YEATS4, YWHAE, YWHAG, YWHAH, YWHAQ, YY1, ZC3HC1, ZDHHC20, ZDHHC3, ZMYND19, ZNF142, ZNF367, ZNF443, ZNF511, ZNF695, ZNF778, ZWILCH, ZWINT
